Organism: Mus musculus
Source: KnockTF
Method: differential expression after knockdown or knockout of a transcription factor or cofactor; direction is not given

Most changed genes, in the source's order (200):
Plac1, Krt7, Nrk, Irx3, Igf2, Ascl2, Krt18, Dkk1, Col4a2, Chdh, Lgals6, Lcp1, Krt8, Pmp22, Tinagl1, Usp17la, Sbsn, Pparg, Lama1, Nxf7, Ldoc1, Peg10, Mex3b, Olr1, Syt13,
Sct, Dkkl1, Mbnl3, Cited1, Col4a1, Anxa3, Bhmt, Lhfp, Ubtfl1, Cdkn1c, Efemp1, Gsn, Krt19, Slc25a24, Afap1l2, Lzts1, Dsc2, Gm11545, Adcy7, Cryab, Eps8l2, Cpeb1, Cdc42ep2, Gata3, Acta1,
Ca4, Vgll3, Jun, Sowahb, Cebpb, Anxa2, Notum, Accsl, Prss8, Gata2, Parva, Slc7a3, Apobec2, Gm11544, Neurod1, Dab2, Dusp9, Hpgd, Trh, Nrp2, Slc5a5, Tcstv2c, Rnf128, Hspa1a, Ccnd2,
Sema4c, Gbp2, Cnpy1, Lgals1, Dpysl3, Adam8, Cald1, Csrp1, Itga8, Pdlim2, Rhob, Anxa5, Rhox6, Ccdc68, AF067061, Manba, Kctd12b, Prtg, Lonrf3, Batf3, Ankrd1, Reep5, Tagln, Crabp1, Slc6a15,
Egr1, Tgm2, Glod5, Mbnl2, Rhox9, Zxdb, Fabp3, Gpx8, Gbx2, Dap, Upp1, Ctsc, Phldb2, Klk7, Pdzd4, Wls, Tnnt1, Stat4, Farp1, Serpinh1, Col5a2, Igfbp3, Pcyt1b, Ndrg2, Ttpa,
Dpp4, Kbtbd11, Fgf15, Otx2, Mcf2, Vnn1, Phlda2, Klf6, Amot, Bhlhe40, Elf3, Tnfsf11, F5, Plin2, Rap1gap2, Cxcl10, Nr0b1, Pdcl2, Nuak1, Ms4a4d, Gprc5c, Rnf103, Foxa2, Cyba, Jam2,
Gulp1, Cebpa, Vegfc, Ntn1, Dpys, Efhd2, Pepf, Sgce, Mir22hg, Lxn, Eras, Dnajc6, Vwa5a, Msc, Inhbb, Hspb2, Lrrc34, Bnc2, Rhou, Cmtm3, Igf2bp2, Anxa4, Tgfb1i1, Plch1, Rab3b,
Ptges, Myo1f, Parp4, Tcstv3, Serpinb6c, Ndrg1, Zbtb10, Tmem45b, Gpc1, Gm2a, Cldn7, Ahnak, Arhgef16, Gfod1, Wscd2, Foxp1, Slc16a9, Fblim1, Fgf17, AI661453, Serpinb9g, Fstl3, Camkv, Fam43a, Plaur

Perturbed factor: Sox2 (DataSet_11_141)
